Organism: Homo sapiens
Source: Enrichr library LINCS L1000 Chem Pert
Set type: genes differentially expressed after treatment with a drug or compound
Resource: https://clue.io/

Up-regulated or higher (117):
- ALDOB (aldolase, fructose-bisphosphate B)
- ACTG1 (actin gamma 1)
- CDHR1 (cadherin related family member 1)
- ADH5 (alcohol dehydrogenase 5 (class III), chi polypeptide)
- OGFOD2 (2-oxoglutarate and iron dependent oxygenase domain containing 2)
- AMZ2 (archaelysin family metallopeptidase 2)
- AKR1B1 (aldo-keto reductase family 1 member B)
- NPR2 (natriuretic peptide receptor 2)
- DTL (denticleless E3 ubiquitin protein ligase adapter)
- DNAH3 (dynein axonemal heavy chain 3)
- SLC38A7 (solute carrier family 38 member 7)
- COPZ2 (coat protein complex I subunit zeta 2)
- AKAP8L (A-kinase anchoring protein 8 like)
- ADSS2 (adenylosuccinate synthase 2)
- PLSCR2 (phospholipid scramblase 2)
- GAS2 (growth arrest specific 2)
- ZNF586 (zinc finger protein 586)
- EIF4B (eukaryotic translation initiation factor 4B)
- CCNL2 (cyclin L2)
- NR0B2 (nuclear receptor subfamily 0 group B member 2)
- TLCD3A (TLC domain containing 3A)
- EPOR (erythropoietin receptor)
- HLA-DOA (major histocompatibility complex, class II, DO alpha)
- PLP1 (proteolipid protein 1)
- LGMN (legumain)
- SRC (SRC proto-oncogene, non-receptor tyrosine kinase)
- UBQLN2 (ubiquilin 2)
- SZRD1 (SUZ RNA binding domain containing 1)
- SLC29A1 (solute carrier family 29 member 1 (Augustine blood group))
- SOD2 (superoxide dismutase 2)
- MELK (maternal embryonic leucine zipper kinase)
- HLTF (helicase like transcription factor)
- DICER1 (dicer 1, ribonuclease III)
- CCL25 (C-C motif chemokine ligand 25)
- AP2S1 (adaptor related protein complex 2 subunit sigma 1)
- LAP3 (leucine aminopeptidase 3)
- PLS3 (plastin 3)
- ASRGL1 (asparaginase and isoaspartyl peptidase 1)
- PLXNA1 (plexin A1)
- HSPH1 (heat shock protein family H (Hsp110) member 1)
- BDKRB2 (bradykinin receptor B2)
- SYNGR3 (synaptogyrin 3)
- NR2E1 (nuclear receptor subfamily 2 group E member 1)
- SMC1A (structural maintenance of chromosomes 1A)
- AKAP9 (A-kinase anchoring protein 9)
- AURKA (aurora kinase A)
- NR2C2 (nuclear receptor subfamily 2 group C member 2)
- ADAM17 (ADAM metallopeptidase domain 17)
- ABCC3 (ATP binding cassette subfamily C member 3)
- ABCA5 (ATP binding cassette subfamily A member 5)
- IGHM (immunoglobulin heavy constant mu)
- AMT (aminomethyltransferase)
- SLC52A1 (solute carrier family 52 member 1)
- HEMK1 (HemK methyltransferase 1, mitochondrial release factors N(5)-glutamine)
- CYLD (CYLD lysine 63 deubiquitinase)
- BAX (BCL2 associated X, apoptosis regulator)
- CAPN7 (calpain 7)
- SPACA9 (sperm acrosome associated 9)
- CCR9 (C-C motif chemokine receptor 9)
- KLHL21 (kelch like family member 21)
- C5 (complement C5)
- TSPAN3 (tetraspanin 3)
- RFX1 (regulatory factor X1)
- DNASE1L1 (deoxyribonuclease 1 like 1)
- C11ORF48
- GDI2 (GDP dissociation inhibitor 2)
- BRCA2 (BRCA2 DNA repair associated)
- MAPK1IP1L (mitogen-activated protein kinase 1 interacting protein 1 like)
- HNRNPAB (heterogeneous nuclear ribonucleoprotein A/B)
- DAP (death associated protein)
- GFI1 (growth factor independent 1 transcriptional repressor)
- RECK (reversion inducing cysteine rich protein with kazal motifs)
- APOC4 (apolipoprotein C4)
- BTN3A3 (butyrophilin subfamily 3 member A3)
- APOE (apolipoprotein E)
- CD53 (CD53 molecule)
- BBS4 (Bardet-Biedl syndrome 4)
- ANKRD36BP2 (ankyrin repeat domain 36B pseudogene 2)
- ASGR2 (asialoglycoprotein receptor 2)
- RPL31 (ribosomal protein L31)
- CCR3 (C-C motif chemokine receptor 3)
- ERLIN1 (ER lipid raft associated 1)
- HSP90B1 (heat shock protein 90 beta family member 1)
- CRY2 (cryptochrome circadian regulator 2)
- SRPK3 (SRSF protein kinase 3)
- STX1A (syntaxin 1A)
- TMEM258 (transmembrane protein 258)
- APBB2 (amyloid beta precursor protein binding family B member 2)
- PODXL (podocalyxin like)
- SLC3A2 (solute carrier family 3 member 2)
- ETHE1 (ETHE1 persulfide dioxygenase)
- REG1CP (regenerating family member 1 gamma, pseudogene)
- ESR1 (estrogen receptor 1)
- LOXL1 (lysyl oxidase like 1)
- SIKE1 (suppressor of IKBKE 1)
- HLF (HLF transcription factor, PAR bZIP family member)
- ANGEL2 (angel homolog 2)
- RNASEH2A (ribonuclease H2 subunit A)
- CD33 (CD33 molecule)
- PKP3 (plakophilin 3)
- HDC (histidine decarboxylase)
- SH3BP5 (SH3 domain binding protein 5)
- HNF4G (hepatocyte nuclear factor 4 gamma)
- CD55 (CD55 molecule (Cromer blood group))
- SPINK2 (serine peptidase inhibitor Kazal type 2)
- AAK1 (AP2 associated kinase 1)
- ANXA2P1 (annexin A2 pseudogene 1)
- PTK2B (protein tyrosine kinase 2 beta)
- SLC27A3 (solute carrier family 27 member 3)
- PLXDC1 (plexin domain containing 1)
- ALDH3A2 (aldehyde dehydrogenase 3 family member A2)
- ATP6V1E1 (ATPase H+ transporting V1 subunit E1)
- SLC30A10 (solute carrier family 30 member 10)
- NR0B1 (nuclear receptor subfamily 0 group B member 1)
- XPNPEP2 (X-prolyl aminopeptidase 2)
- B3GALT1 (beta-1,3-galactosyltransferase 1)
- DNTTIP2 (deoxynucleotidyltransferase terminal interacting protein 2)

Down-regulated or lower (103):
HESX1, CWH43, CBFA2T2, LRPAP1, DCP1A, ALDOA, APOA1, IFT81, CD164, KIF3B, PPP1CA, LSM5, APAF1, TRAPPC6A, UTP25, AKAP13, FGF14, SYNRG, AGPAT1, ARID3B, COPB2, DCPS, CCDC33, ASAP3, PLCB3,
ITSN2, GPR161, ETF1, GPD2, COPS7B, EYA2, PRMT8, COPS8, CAPNS1, ASB4, CCR1, DNAH6, ITGB4, CACNB2, DDX6, BMAL1, CCDC40, CASP10, ZNF821, AFM, ZNF83, ACTL7A, ADGRG1, FBLN2, NRG1,
TAOK2, ALDH9A1, URI1, GAR1, TRPM3, ISL1, TMCO1, INHBE, BAZ2A, CDH6, SPAG7, CREBBP, CALM1, ARID5B, KLK13, CALU, KCNA2, ASPN, KRT85, ACVR1B, HFE, ALDH3B1, RAB11B, FRY, TCEA2,
KDR, CAPRIN1, ANAPC5, OR10J1, HUNK, GAPVD1, CALCRL, ZNF132, IFT74, KLHL26, CTNNA1, CLEC1B, FAM120A, KLHL22, PDE4DIP, HNRNPH2, GNG13, GFPT1, HUS1, ADAMTS7, DCAF8, ZNF862, IGFBP1, CYP2A7P1, IL1R1,
AREG, HBB, CHRNG

Gene list: CPC018 MCF7 6H-parthenolide-10.0
